# diflorasone-4158

Organism: Homo sapiens
Source: Enrichr library Old CMAP
Set type: genes differentially expressed after treatment with a drug or compound
Resource: http://www.broadinstitute.org/cmap/

Up-regulated or higher (100):
- AQP3 (aquaporin 3 (Gill blood group))
- HNF1B (HNF1 homeobox B)
- DYNC1LI2 (dynein cytoplasmic 1 light intermediate chain 2)
- ELP6 (elongator acetyltransferase complex subunit 6)
- CRHR2 (corticotropin releasing hormone receptor 2)
- IGKV1D-13 (immunoglobulin kappa variable 1D-13)
- LRCH4 (leucine rich repeats and calponin homology domain containing 4)
- DVL2 (dishevelled segment polarity protein 2)
- HAVCR1 (hepatitis A virus cellular receptor 1)
- ZMAT4 (zinc finger matrin-type 4)
- STS (steroid sulfatase)
- USP2 (ubiquitin specific peptidase 2)
- ARK2N (arkadia (RNF111) N-terminal like PKA signaling regulator 2N)
- SPRR1B (small proline rich protein 1B)
- OTULINL (OTU deubiquitinase with linear linkage specificity like)
- AGGF1 (angiogenic factor with G-patch and FHA domains 1)
- PSCA (prostate stem cell antigen)
- ACVR1B (activin A receptor type 1B)
- LUZP4 (leucine zipper protein 4)
- BNC2 (basonuclin zinc finger protein 2)
- NDUFA2 (NADH:ubiquinone oxidoreductase subunit A2)
- B9D1 (B9 domain containing 1)
- RGS12 (regulator of G protein signaling 12)
- CAV3 (caveolin 3)
- MT3 (metallothionein 3)
- CXCL8 (C-X-C motif chemokine ligand 8)
- LAMC2 (laminin subunit gamma 2)
- CXCR4 (C-X-C motif chemokine receptor 4)
- TG (thyroglobulin)
- OR10C1 (olfactory receptor family 10 subfamily C member 1)
- TFEC (transcription factor EC)
- RB1 (RB transcriptional corepressor 1)
- S100A7 (S100 calcium binding protein A7)
- LINC00216 (long independently transcribed non-coding RNA 216)
- NEFM (neurofilament medium chain)
- LAMB4 (laminin subunit beta 4)
- FGF18 (fibroblast growth factor 18)
- CYP4F12 (cytochrome P450 family 4 subfamily F member 12)
- STAC (SH3 and cysteine rich domain)
- HAB1
- TUBA4B (tubulin alpha 4b)
- CYP2B6 (cytochrome P450 family 2 subfamily B member 6)
- KLF6 (KLF transcription factor 6)
- SSX3 (SSX family member 3)
- MMP13 (matrix metallopeptidase 13)
- PCDHGB6 (protocadherin gamma subfamily B, 6)
- POFUT1 (protein O-fucosyltransferase 1)
- APC (APC regulator of Wnt signaling pathway)
- ELOVL2 (ELOVL fatty acid elongase 2)
- SPTLC3 (serine palmitoyltransferase long chain base subunit 3)
- SAA3P (serum amyloid A3, pseudogene)
- HOXA7 (homeobox A7)
- LOC728142
- BRF1 (BRF1 general transcription factor IIIB subunit)
- HNF4A (hepatocyte nuclear factor 4 alpha)
- ARHGAP24 (Rho GTPase activating protein 24)
- FEZ1 (fasciculation and elongation protein zeta 1)
- TRIM48 (tripartite motif containing 48)
- POU5F1B (POU class 5 homeobox 1B)
- NKX2-5 (NK2 homeobox 5)
- LRRTM2 (leucine rich repeat transmembrane neuronal 2)
- BIRC3 (baculoviral IAP repeat containing 3)
- KCNAB3 (potassium voltage-gated channel subfamily A regulatory beta subunit 3)
- PCDHA5 (protocadherin alpha 5)
- RNF6 (ring finger protein 6)
- CALB1 (calbindin 1)
- ALDOAP2 (ALDOA pseudogene 2)
- PTAFR (platelet activating factor receptor)
- SULT1B1 (sulfotransferase family 1B member 1)
- DST (dystonin)
- SLC7A2 (solute carrier family 7 member 2)
- MBD2 (methyl-CpG binding domain protein 2)
- NR4A2 (nuclear receptor subfamily 4 group A member 2)
- SLAMF7 (SLAM family member 7)
- CMKLR2 (chemerin chemokine-like receptor 2)
- ZNF518A (zinc finger protein 518A)
- KCNK10 (potassium two pore domain channel subfamily K member 10)
- FST (follistatin)
- XPNPEP1 (X-prolyl aminopeptidase 1)
- IBA57 (iron-sulfur cluster assembly factor IBA57)
- IL6ST (interleukin 6 cytokine family signal transducer)
- CFAP69 (cilia and flagella associated protein 69)
- BAZ1B (bromodomain adjacent to zinc finger domain 1B)
- CLSTN3 (calsyntenin 3)
- DEPDC5 (DEP domain containing 5, GATOR1 subcomplex subunit)
- PCDH11X (protocadherin 11 X-linked)
- ATP10B (ATPase phospholipid transporting 10B (putative))
- IL36G (interleukin 36 gamma)
- KIF25 (kinesin family member 25)
- PHF1 (PHD finger protein 1)
- MCAM (melanoma cell adhesion molecule)
- MTCL2 (microtubule crosslinking factor 2)
- MELTF (melanotransferrin)
- TCF3 (transcription factor 3)
- DKFZP434C153
- TSPAN9 (tetraspanin 9)
- PRDM1 (PR/SET domain 1)
- NTRK2 (neurotrophic receptor tyrosine kinase 2)
- PER1 (period circadian regulator 1)
- TTPA (alpha tocopherol transfer protein)

Down-regulated or lower (100):
- ABCA7 (ATP binding cassette subfamily A member 7)
- ABL2 (ABL proto-oncogene 2, non-receptor tyrosine kinase)
- ADGRE5 (adhesion G protein-coupled receptor E5)
- ADH7 (alcohol dehydrogenase 7 (class IV), mu or sigma polypeptide)
- ADM (adrenomedullin)
- ALS2CL (ALS2 C-terminal like)
- ARHGAP17 (Rho GTPase activating protein 17)
- AXIN1 (axin 1)
- BTBD2 (BTB domain containing 2)
- C11orf21 (chromosome 11 open reading frame 21)
- C5AR1 (complement C5a receptor 1)
- CAMK4 (calcium/calmodulin dependent protein kinase IV)
- CAPN15 (calpain 15)
- CDC42EP1 (CDC42 effector protein 1)
- CEP170B (centrosomal protein 170B)
- CRY2 (cryptochrome circadian regulator 2)
- CTDP1 (CTD phosphatase 1)
- CTRL (chymotrypsin like)
- CUL9 (cullin 9)
- CYP26A1 (cytochrome P450 family 26 subfamily A member 1)
- DBF4B (DBF4B-CDC7 kinase regulatory subunit)
- DENND2B (DENN domain containing 2B)
- ENO2 (enolase 2)
- ERCC5 (ERCC excision repair 5, endonuclease)
- ERMAP (erythroblast membrane associated protein (Scianna blood group))
- ETV6 (ETS variant transcription factor 6)
- FADS2 (fatty acid desaturase 2)
- FAM76A (family with sequence similarity 76 member A)
- FBXO4 (F-box protein 4)
- FKBP10 (FKBP prolyl isomerase 10)
- FOXI1 (forkhead box I1)
- GAMT (guanidinoacetate N-methyltransferase)
- GDAP1 (ganglioside induced differentiation associated protein 1)
- GIT1 (GIT ArfGAP 1)
- GNA14 (G protein subunit alpha 14)
- HAAO (3-hydroxyanthranilate 3,4-dioxygenase)
- HOXC4 (homeobox C4)
- IL12RB1 (interleukin 12 receptor subunit beta 1)
- KDM8 (lysine demethylase 8 (putative))
- KIAA0319L (KIAA0319 like)
- KLRG1 (killer cell lectin like receptor G1)
- LAMA3 (laminin subunit alpha 3)
- LOC100293559
- LRRC61 (leucine rich repeat containing 61)
- MADCAM1 (mucosal vascular addressin cell adhesion molecule 1)
- MAST3 (microtubule associated serine/threonine kinase 3)
- MICAL1 (microtubule associated monooxygenase, calponin and LIM domain containing 1)
- MINAR1 (membrane integral NOTCH2 associated receptor 1)
- MOB3B (MOB kinase activator 3B)
- MTCP1 (mature T cell proliferation 1)
- MUL1 (mitochondrial E3 ubiquitin protein ligase 1)
- NALF2 (NALCN channel auxiliary factor 2)
- NYNRIN (NYN domain and retroviral integrase containing)
- OVGP1 (oviductal glycoprotein 1)
- PAX9 (paired box 9)
- PDE12 (phosphodiesterase 12)
- PIP5K1C (phosphatidylinositol-4-phosphate 5-kinase type 1 gamma)
- PLCD1 (phospholipase C delta 1)
- PLEKHA6 (pleckstrin homology domain containing A6)
- PLEKHM2 (pleckstrin homology and RUN domain containing M2)
- PMCHL1 (pro-melanin concentrating hormone like 1 (pseudogene))
- PORCN (porcupine O-acyltransferase)
- PSG4 (pregnancy specific beta-1-glycoprotein 4)
- PTPRM (protein tyrosine phosphatase receptor type M)
- RGS19 (regulator of G protein signaling 19)
- RIN1 (Ras and Rab interactor 1)
- RLN1 (relaxin 1)
- RNF122 (ring finger protein 122)
- RPH3A (rabphilin 3A)
- SCGB2A2 (secretoglobin family 2A member 2)
- SEMA3G (semaphorin 3G)
- SLC12A8 (solute carrier family 12 member 8)
- SLIT2 (slit guidance ligand 2)
- SNCAIP (synuclein alpha interacting protein)
- SNX15 (sorting nexin 15)
- SOX12 (SRY-box transcription factor 12)
- SPINK5 (serine peptidase inhibitor Kazal type 5)
- TAB1 (TGF-beta activated kinase 1 (MAP3K7) binding protein 1)
- TAFAZZIN (tafazzin, phospholipid-lysophospholipid transacylase)
- TARP (TCR gamma alternate reading frame protein)
- TCN1 (transcobalamin 1)
- TCTN2 (tectonic family member 2)
- TET3 (tet methylcytosine dioxygenase 3)
- TLR2 (toll like receptor 2)
- TMCC2 (transmembrane and coiled-coil domain family 2)
- TMEM242 (transmembrane protein 242)
- TOR4A (torsin family 4 member A)
- TPCN1 (two pore segment channel 1)
- TRPM2 (transient receptor potential cation channel subfamily M member 2)
- TSC22D4 (TSC22 domain family member 4)
- VIPR1 (vasoactive intestinal peptide receptor 1)
- WDR19 (WD repeat domain 19)
- WDR33 (WD repeat domain 33)
- ZBTB48 (zinc finger and BTB domain containing 48)
- ZFP37 (ZFP37 zinc finger protein)
- ZNF230 (zinc finger protein 230)
- ZNF37BP (zinc finger protein 37B, pseudogene)
- ZNF696 (zinc finger protein 696)
- ZNF862 (zinc finger protein 862)
- ZSCAN31 (zinc finger and SCAN domain containing 31)
